Gene set: CRCGN014_HEPG2_24H:E09
Species: Homo sapiens
Database: Harmonizome dataset Carcinogenome Chemical Perturbation Carcinogenicity Signatures
Description: diphenyl-p-phenylenediamine 39.8 um perturbation at 24 h in HEPG2 (Carcinogenome)
Set type: small molecule perturbation
Association: gene-small molecule perturbation associations by differential expression of gene following small molecule perturbation
Measurement: gene expression by L1000 assay

Increased expression (37):
- LCN2 (lipocalin 2)
- ABCC5 (ATP binding cassette subfamily C member 5)
- INPP4B (inositol polyphosphate-4-phosphatase type II B)
- SNAP25 (synaptosome associated protein 25)
- INPP1 (inositol polyphosphate-1-phosphatase)
- CSK (C-terminal Src kinase)
- LYN (LYN proto-oncogene, Src family tyrosine kinase)
- MLLT11 (MLLT11 transcription factor 7 cofactor)
- PPARG (peroxisome proliferator activated receptor gamma)
- HERC6 (HECT and RLD domain containing E3 ubiquitin protein ligase family member 6)
- MYLK (myosin light chain kinase)
- MTHFD2 (methylenetetrahydrofolate dehydrogenase (NADP+ dependent) 2, methenyltetrahydrofolate cyclohydrolase)
- RPL39L (ribosomal protein L39 like)
- SOCS2 (suppressor of cytokine signaling 2)
- IKBKE (inhibitor of nuclear factor kappa B kinase subunit epsilon)
- CDC25B (cell division cycle 25B)
- EVL (Enah/Vasp-like)
- CLPX (caseinolytic mitochondrial matrix peptidase chaperone subunit X)
- AXIN1 (axin 1)
- RAP1GAP (RAP1 GTPase activating protein)
- NOTCH1 (notch receptor 1)
- ABCB6 (ATP binding cassette subfamily B member 6 (LAN blood group))
- PSMB10 (proteasome 20S subunit beta 10)
- MAPKAPK2 (MAPK activated protein kinase 2)
- HLA-DRA (major histocompatibility complex, class II, DR alpha)
- EIF4EBP1 (eukaryotic translation initiation factor 4E binding protein 1)
- DIPK1A (divergent protein kinase domain 1A)
- ABHD4 (abhydrolase domain containing 4, N-acyl phospholipase B)
- PHGDH (phosphoglycerate dehydrogenase)
- PALLD (palladin, cytoskeletal associated protein)
- TRIB3 (tribbles pseudokinase 3)
- BDH1 (3-hydroxybutyrate dehydrogenase 1)
- NDUFV1 (NADH:ubiquinone oxidoreductase core subunit V1)
- NANOS3 (nanos C2HC-type zinc finger 3)
- VAT1 (vesicle amine transport 1)
- RPS6KA1 (ribosomal protein S6 kinase A1)
- LSR (lipolysis stimulated lipoprotein receptor)

Decreased expression (25):
- ZNF586 (zinc finger protein 586)
- USP6NL (USP6 N-terminal like)
- NT5DC2 (5'-nucleotidase domain containing 2)
- DNAJA3 (DnaJ heat shock protein family (Hsp40) member A3)
- TCTN1 (tectonic family member 1)
- IARS2 (isoleucyl-tRNA synthetase 2, mitochondrial)
- VDAC1 (voltage dependent anion channel 1)
- HMGCR (3-hydroxy-3-methylglutaryl-CoA reductase)
- PKIG (cAMP-dependent protein kinase inhibitor gamma)
- HSD17B11 (hydroxysteroid 17-beta dehydrogenase 11)
- BNIP3L (BCL2 interacting protein 3 like)
- EIF5 (eukaryotic translation initiation factor 5)
- HMGCS1 (3-hydroxy-3-methylglutaryl-CoA synthase 1)
- WDCP (WD repeat and coiled coil containing)
- BGLAP (bone gamma-carboxyglutamate protein)
- CPSF4 (cleavage and polyadenylation specific factor 4)
- ZNF14 (zinc finger protein 14)
- ERBB2 (erb-b2 receptor tyrosine kinase 2)
- ZNF274 (zinc finger protein 274)
- TPM1 (tropomyosin 1)
- EDN1 (endothelin 1)
- SLC35A1 (solute carrier family 35 member A1)
- METTL18 (methyltransferase 18, RPL3 N3(tau)-histidine)
- NSDHL (NAD(P) dependent 3-beta-hydroxysteroid dehydrogenase NSDHL)
- ZNF180 (zinc finger protein 180)
